# CRCGN012_HEPG2_24H:N11

Organism: Homo sapiens
Source: Harmonizome dataset Carcinogenome Chemical Perturbation Carcinogenicity Signatures
Set type: small molecule perturbation
Association: gene-small molecule perturbation associations by differential expression of gene following small molecule perturbation
Measurement: gene expression by L1000 assay

n-nitrosopyrrolidine 2.6 um perturbation at 24 h in HEPG2 (Carcinogenome)

Increased expression (22):
- INTS3 (integrator complex subunit 3)
- CIAO3 (cytosolic iron-sulfur assembly component 3)
- PRR15L (proline rich 15 like)
- SNAP25 (synaptosome associated protein 25)
- SOCS2 (suppressor of cytokine signaling 2)
- GPER1 (G protein-coupled estrogen receptor 1)
- ADGRE5 (adhesion G protein-coupled receptor E5)
- NOSIP (nitric oxide synthase interacting protein)
- RPP38 (ribonuclease P/MRP subunit p38)
- CSK (C-terminal Src kinase)
- GARRE1 (granule associated Rac and RHOG effector 1)
- STK10 (serine/threonine kinase 10)
- CXCR4 (C-X-C motif chemokine receptor 4)
- TIMM17B (translocase of inner mitochondrial membrane 17B)
- ADRB2 (adrenoceptor beta 2)
- UBQLN2 (ubiquilin 2)
- HOOK2 (hook microtubule tethering protein 2)
- ZNF589 (zinc finger protein 589)
- RRS1 (regulator of ribosome synthesis 1)
- HOXA10 (homeobox A10)
- CEBPD (CCAAT enhancer binding protein delta)
- RFC5 (replication factor C subunit 5)

Decreased expression (27):
- MRPS2 (mitochondrial ribosomal protein S2)
- ZNF586 (zinc finger protein 586)
- RPS4Y1 (ribosomal protein S4 Y-linked 1)
- CNDP2 (carnosine dipeptidase 2)
- NT5DC2 (5'-nucleotidase domain containing 2)
- SLC7A5 (solute carrier family 7 member 5)
- CASP7 (caspase 7)
- PCNA (proliferating cell nuclear antigen)
- RPS5 (ribosomal protein S5)
- DERA (deoxyribose-phosphate aldolase)
- CCNB2 (cyclin B2)
- HIF1A (hypoxia inducible factor 1 subunit alpha)
- SLC35F2 (solute carrier family 35 member F2)
- PRPF4 (pre-mRNA splicing tri-snRNP complex factor PRPF4)
- PPP2R3C (protein phosphatase 2 regulatory subunit B''gamma)
- TXNRD1 (thioredoxin reductase 1)
- DSG2 (desmoglein 2)
- KDM3A (lysine demethylase 3A)
- ITGB1BP1 (integrin subunit beta 1 binding protein 1)
- GNAS (GNAS complex locus)
- PAEP (progestagen associated endometrial protein)
- ZNF304 (zinc finger protein 304)
- EGF (epidermal growth factor)
- NT5C2 (5'-nucleotidase, cytosolic II)
- ZIM3 (zinc finger imprinted 3)
- OXA1L (OXA1L mitochondrial inner membrane insertase)
- HSD17B11 (hydroxysteroid 17-beta dehydrogenase 11)
